Set: Torcetrapib
Species: Homo sapiens
Database: Enrichr library Proteomics Drug Atlas 2023
Set type: proteins whose abundance changes after treatment with a compound
Resource: https://www.nature.com/articles/s41587-022-01539-0

Up-regulated or higher (145):
- POTEI (POTE ankyrin domain family member I)
- RPS21 (ribosomal protein S21)
- MRPL14 (mitochondrial ribosomal protein L14)
- PLD1 (phospholipase D1)
- ALDH3B1 (aldehyde dehydrogenase 3 family member B1)
- MIPEP (mitochondrial intermediate peptidase)
- PRDX6 (peroxiredoxin 6)
- KLHL22 (kelch like family member 22)
- FMC1 (formation of mitochondrial complex V assembly factor 1)
- GPS1 (G protein pathway suppressor 1)
- PNPLA8 (patatin like domain 8, phospholipase A2)
- GIT1 (GIT ArfGAP 1)
- PPP1R37 (protein phosphatase 1 regulatory subunit 37)
- ANP32A (acidic nuclear phosphoprotein 32 family member A)
- RBX1 (ring-box 1)
- HNRNPC (heterogeneous nuclear ribonucleoprotein C)
- CYP2U1 (cytochrome P450 family 2 subfamily U member 1)
- TMEM263 (transmembrane protein 263)
- POLR2M (RNA polymerase II subunit M)
- SEC61A1 (SEC61 translocon subunit alpha 1)
- SET (SET nuclear proto-oncogene)
- MRPL35 (mitochondrial ribosomal protein L35)
- DHTKD1 (dehydrogenase E1 and transketolase domain containing 1)
- NF2 (NF2, moesin-ezrin-radixin like (MERLIN) tumor suppressor)
- SLC12A4 (solute carrier family 12 member 4)
- CNTN1 (contactin 1)
- CLGN (calmegin)
- KIFC3 (kinesin family member C3)
- CELSR2 (cadherin EGF LAG seven-pass G-type receptor 2)
- CAPRIN1 (cell cycle associated protein 1)
- RPL22 (ribosomal protein L22)
- CFL1 (cofilin 1)
- PPIB (peptidylprolyl isomerase B)
- PSMA5 (proteasome 20S subunit alpha 5)
- FAM219A (family with sequence similarity 219 member A)
- SLC25A38 (solute carrier family 25 member 38)
- TAOK2 (TAO kinase 2)
- PCBD1 (pterin-4 alpha-carbinolamine dehydratase 1)
- TAF1D (TATA-box binding protein associated factor, RNA polymerase I subunit D)
- BANF1 (barrier to autointegration nuclear assembly factor 1)
- VAMP2 (vesicle associated membrane protein 2)
- ACADM (acyl-CoA dehydrogenase medium chain)
- CDK18 (cyclin dependent kinase 18)
- ABCC9 (ATP binding cassette subfamily C member 9)
- DGLUCY (D-glutamate cyclase)
- PHF1 (PHD finger protein 1)
- COQ8A (coenzyme Q8A)
- HACD2 (3-hydroxyacyl-CoA dehydratase 2)
- TSPAN3 (tetraspanin 3)
- MAFK (MAF bZIP transcription factor K)
- PPL (periplakin)
- FAM234A (family with sequence similarity 234 member A)
- SDHAF4 (succinate dehydrogenase complex assembly factor 4)
- TGFBR1 (transforming growth factor beta receptor 1)
- NEMP1 (nuclear envelope integral membrane protein 1)
- FTH1 (ferritin heavy chain 1)
- VAMP3 (vesicle associated membrane protein 3)
- HNRNPLL (heterogeneous nuclear ribonucleoprotein L like)
- PDE9A (phosphodiesterase 9A)
- TMLHE (trimethyllysine hydroxylase, epsilon)
- CALD1 (caldesmon 1)
- NOVA1 (NOVA alternative splicing regulator 1)
- WNT16 (Wnt family member 16)
- GNAZ (G protein subunit alpha z)
- TXNL1 (thioredoxin like 1)
- CYP24A1 (cytochrome P450 family 24 subfamily A member 1)
- ASIC1 (acid sensing ion channel subunit 1)
- HACE1 (HECT domain and ankyrin repeat containing E3 ubiquitin protein ligase 1)
- IRF9 (interferon regulatory factor 9)
- CRK (CRK proto-oncogene, adaptor protein)
- TIMP2 (TIMP metallopeptidase inhibitor 2)
- HEMK1 (HemK methyltransferase 1, mitochondrial release factors N(5)-glutamine)
- HBB (hemoglobin subunit beta)
- ALYREF (Aly/REF export factor)
- ADGRG1 (adhesion G protein-coupled receptor G1)
- WASF1 (WASP family member 1)
- GPX4 (glutathione peroxidase 4)
- RPL36 (ribosomal protein L36)
- SYTL1 (synaptotagmin like 1)
- SERF2 (small EDRK-rich factor 2)
- DLG2 (discs large MAGUK scaffold protein 2)
- AXIN2 (axin 2)
- POP7 (POP7 ribonuclease P/MRP subunit)
- H1-0 (H1.0 linker histone)
- ITGB5 (integrin subunit beta 5)
- DCP2 (decapping mRNA 2)
- FGFRL1 (fibroblast growth factor receptor like 1)
- ZHX2 (zinc fingers and homeoboxes 2)
- PTP4A1 (protein tyrosine phosphatase 4A1)
- TMCO4 (transmembrane and coiled-coil domains 4)
- ABHD10 (abhydrolase domain containing 10, depalmitoylase)
- TLL2 (tolloid like 2)
- TRERF1 (transcriptional regulating factor 1)
- ATXN7L1 (ataxin 7 like 1)
- RPL13A (ribosomal protein L13a)
- MYL6B (myosin light chain 6B)
- ENPP5 (ectonucleotide pyrophosphatase/phosphodiesterase family member 5)
- SUSD2 (sushi domain containing 2)
- IWS1 (interacts with SUPT6H, CTD assembly factor 1)
- NOP10 (NOP10 ribonucleoprotein)
- RPL34 (ribosomal protein L34)
- PDCD4 (programmed cell death 4)
- UPF3A (UPF3A regulator of nonsense mediated mRNA decay)
- OSBPL1A (oxysterol binding protein like 1A)
- CTTN (cortactin)
- PBXIP1 (PBX homeobox interacting protein 1)
- OSBPL7 (oxysterol binding protein like 7)
- KCNAB2 (potassium voltage-gated channel subfamily A regulatory beta subunit 2)
- TFDP2 (transcription factor Dp-2)
- NFAT5 (nuclear factor of activated T cells 5)
- RPL37 (ribosomal protein L37)
- IFT140 (intraflagellar transport 140)
- ACTBL2 (actin beta like 2)
- TMEM184A (transmembrane protein 184A)
- MRPL4 (mitochondrial ribosomal protein L4)
- MBOAT2 (membrane bound glycerophospholipid O-acyltransferase 2)
- PTP4A2 (protein tyrosine phosphatase 4A2)
- FZD7 (frizzled class receptor 7)
- VSIR (V-set immunoregulatory receptor)
- S100A10 (S100 calcium binding protein A10)
- DLG1 (discs large MAGUK scaffold protein 1)
- RASSF5 (Ras association domain family member 5)
- CD22 (CD22 molecule)
- MBLAC2 (metallo-beta-lactamase domain containing 2)
- GALE (UDP-galactose-4-epimerase)
- AURKAIP1 (aurora kinase A interacting protein 1)
- CFAP410 (cilia and flagella associated protein 410)
- CCDC102A (coiled-coil domain containing 102A)
- MBP (myelin basic protein)
- LUC7L (LUC7 like)
- ORMDL1 (ORMDL sphingolipid biosynthesis regulator 1)
- SDR16C5 (short chain dehydrogenase/reductase family 16C member 5)
- TMEM134 (transmembrane protein 134)
- SH3BP5L (SH3 binding domain protein 5 like)
- MSX1 (msh homeobox 1)
- HEXD (hexosaminidase D)
- RPS28 (ribosomal protein S28)
- BCL7C (BAF chromatin remodeling complex subunit BCL7C)
- PCDHGA10 (protocadherin gamma subfamily A, 10)
- CRYZ (crystallin zeta)
- MRC2 (mannose receptor C-type 2)
- TRPM7 (transient receptor potential cation channel subfamily M member 7)
- HOMEZ (homeobox and leucine zipper encoding)
- CDKN1B (cyclin dependent kinase inhibitor 1B)
- DHRS1 (dehydrogenase/reductase 1)

Down-regulated or lower (149):
VKORC1L1, UBE2C, CDC6, SMIM12, PRUNE1, ZNF490, TTC17, CCDC138, IVNS1ABP, KMT5A, HTRA2, SLC10A4, TPBG, KCTD6, TMEM64, MROH6, RAB40C, BRF2, SMTN, FOXRED2, KDM5B, MVB12B, PDGFC, JUN, CD320,
ULBP3, SLC6A8, SATB2, PCLAF, TSPAN14, KTI12, S100A16, PTMS, SLC16A7, SMOX, TNFRSF10D, DEGS1, MLX, CNIH4, SFR1, SELENOT, ODC1, UPP1, HSBP1, ASF1B, DCHS2, TMEM231, FOSL1, UBE2E2, REPIN1,
MARCHF7, PDE4B, LMO4, MRFAP1, TSPYL2, TOP2A, XIRP2, PGS1, KDELR1, SLC25A39, PDCD7, PUDP, PTMA, CDS1, ZNF440, FAR1, PPP1R15A, CCDC18, HLA-E, CKS2, RRM2, SLC7A11, CCNDBP1, KBTBD8, MIPOL1,
AEN, NET1, CCDC14, LMCD1, PIGL, MTFP1, EIF1, MON1A, VIM, VGF, POLL, ZRANB1, PLD6, NDUFA11, MTRF1L, DNASE1L1, AMD1, CCNE2, UCK1, PPRC1, ZFPM1, CDC123, XTBD1, GNB5, TIPE1,
ALPK3, AZIN1, LNX2, TAF8, CLK3, RTN4RL2, CLCN5, CPLANE1, SRXN1, ANGPTL4, IFRD1, UBE2G2, TSR3, WSB1, LIPH, SRSF7, NLRC3, SMIM26, YY1AP1, STC2, TFAP4, RUNX3, HERPUD1, IGFBP5, POP5,
ZNF503, CEBPB, TMEM102, IRX4, PIGW, CTDNEP1, CLK1, ZFAND2A, BORA, CDC42EP2, ACD, CDC20, LYSMD3, TMEM128, HGH1, CDKN3, TRAM2, TNFSF9, NEU3, GALNT14, ZNF580, RCE1, EGR1, PITX1
